Organism: Homo sapiens
Source: Enrichr library L1000 Kinase and GPCR Perturbations
Set type: genes differentially expressed after knockdown, knockout, mutation or overexpression of the named gene
Resource: https://clue.io/

Up-regulated or higher (300):
NPHP4, MYO16, LDLRAD4, GAPDH, CTC1, LY6G6E, TAAR3P, RPS25, PGS1, ZNF471, HTR2A, PIN1P1, EIF4E2, TAS2R14, MT1HL1, CCNK, NSD3, BMX, BARX2, TRPV5, TUB, ZFR2, PRDM10, RNPS1, RPS20,
DIAPH2-AS1, ADAM7, ZNF142, PLAGL2, LCAT, AVEN, NOX1, PRAMEF10, ROBO4, USP22, MTMR10, CCDC82, DELEC1, ANKRD26, AOC2, MARCHF5, PPP4R2, CDKL1, GOLGA8G, RBMXL2, PRPSAP1, SMAD5-AS1, TRPC5, ZNF460, BTBD7,
SPTBN2, XIST, CRB1, EIF4A1, CPSF7, IMPG1, NOX3, NTNG1, MKRN2, TIMM17B, MYH8, RPL36A, TDRD3, MT2A, SUGP1, SLC9A3, KRT35, POGLUT1, RPS15A, KDM8, ART1, HTR3B, RAP2B, CEP164, RBM25,
TMEM258, TP53AIP1, LOC100130354, DNAI1, YLPM1, RMND5A, OPRM1, AVPR1A, AATF, HMGB1, RRAGB, PSG2, CNNM2, P2RY1, WDR4, TSPAN2, DPPA4, VTI1B, ATG10, MKRN7P, MAX, PMS2P4, DCTN1, CAPN10, PABPC1,
COPE, ING1, GPR12, FAM13C, MT1H, ACTG1, RPS19, PCDH11Y, KCNAB3, OR2H2, CARD9, TRMT44, L3MBTL1, SPAST, NRIP2, LOC729799, DLC1, MORC1, ZNF654, SMAD9, NEUROG3, CTDSP1, NR2C2, RPS12, TMEM144,
REST, PDCD11, CDK13, PRG3, C22orf46P, LDB1, NXF2, ULBP1, GOLGA8A, PKM, DOC2A, GRIK4, FAM32A, RPL3, AAMDC, LRP6, SNTB2, ZNF235, OCA2, TRIM46, CDKAL1, LTK, MBD2, CPSF6, CACNA1G,
DLGAP2, AQR, RPGR, VPS53, ULK4, GRIA3, HS3ST3B1, RPS4Y1, SPTBN5, RPS3, SENP3, RASSF8, DLGAP1, SYNCRIP, GIT2, CCL23, MSL3, ATOH1, DLX4, PGRMC2, CATSPERG, MYCNOS, GRTP1, KEAP1, LUZP2,
PEF1, TP53BP1, OR3A3, NXF1, KRT32, CRTC1, INPP5K, ID2B, UCN, PDPK1, HERC2, RPL12, PEX5, MMP16, TMSB10, DIO2, CXXC1, WWP2, DOCK9, RAPGEF2, GPX5, FOCAD, TAF1B, OTUD4, LOC389906,
RGS6, CFTR, NEK1, C2CD3, ZXDB, FNDC11, RRP1, SH3PXD2A, IFT74, SUPT3H, ADRB3, SAFB, ATP6V1D, RPL34, PTGER3, GPR25, MT1X, PGAP2, GDNF, KLK13, RSF1, TK2, ZNF3, ZNF839, TTC22,
PTPRB, TFDP2, RORB, RPL29, ZNF440, RPL6, KCNK7, ZBTB35, RAPGEF3, RPS5, HOXD9, RASGRP2, UBC, SEMA3D, GDAP2, LARP7, ATP12A, ALDOA, NPY2R, ABL2, CDKN2D, CNDP2, LOC100287483, BTBD18, ADAMTSL4,
EPHB4, RPL36AL, TBX1, PLD1, ZNF391, GIPR, RPS27A, C1orf50, RND2, CDH9, ADCY10, MTUS2, NME1, UBA52, DCAKD, LIM2, RLBP1, CYTH1, LRTM1, RPL24, URB1, HTR2C, GPR4, IRGC, TMEM248,
RPL13A, PLA2G2E, C22orf31, KCTD7, CDKL2, AJAP1, SEC24D, OR7A17, PHAF1, CNKSR2, SRRM2, GRIA4, NOSIP, TNR, DENND6B, LOC644450, CST8, LOC145678, ANKRD11, TUBA1C, MAP2K5, PSG3, TTC23, CALM2, PDZD7

Down-regulated or lower (300):
CST2 SYNGR1 OR2J2 SLC61A1 PRPF4 SPO11 ARPC5L DMRT1 PDC RPL7 TBX10 GNRH2 SPIN2A OR1F2P SKAP1 RIBC2 TRIM32 MSH4 LCOR CTAGE11P GABRQ LIMK1 MARCHF7 SNCG CXCR1
H2BC13 ZNF79 ZDHHC18 SOX1 LEMD3 ELOA2 TRPC3 LOC57399 TAS2R8 IFNA8 PRDM9 OR12D3 BRD7P3 TXK FGF20 DBR1 DDX28 PTTG2 LRRN2 GPN2 MEFV IBA57 KIAA0087 KRT84 ATXN3L
TCL6 CYLC2 CDHR2 CRYGC LINC00474 GOLGA6A STOML1 TRPV6 ELAC1 REG1CP CATR1 SRP9 SLC15A1 PLAAT2 LOC729164 CCIN PKD2L2 PVT1 ADGB LINS1 FBXW10B HERC3 ADTRP MYO7B RASGRF1
NDOR1 IGHG1 CEMP1 ADAM20 RPS14 TLE3 ABCC9 CCDC144A FGF23 NPPA CASC3 TMCO1 LINC00652 TRIOBP IFNA5 HCRTR1 UNC119 MAP3K10 SLC25A5 PAX4 ZNF835 LOC100505960 ZSCAN26 PTPRN OPN1SW
SLC5A5 CYTH4 LMAN1L PDHA2 ELL ZSWIM8 PYGO1 MMP25 SIRT4 ZNF343 IL2 SLC17A9 ASB6 GCNT4 PLSCR2 KRT19P2 SOCS7 ASB4 GARNL3 HRH3 GVINP1 KCNH1 LHCGR GNRHR HEXA-AS1
AGFG2 LARGE1 ONECUT2 SEC14L3 OR3A1 CNTN5 NEU3 CDHR5 MOS DOC2B EXOSC1 DUS2 OXCT2 CHRNB3 ADRA2B NHLH2 HS6ST1 GREM2 NR2F6 TEF GPR157 RHBDL1 FLJ21369 HECW1 PLCB2
ASIP IQCH EFNA2 HTR6 USP49 PNLIPRP2 TAS2R16 CCZ1 KIF24 TM9SF3 SLC25A13 RERE PRO2012 GJA8 RHO KCNC4 SPAM1 MYO3A CNOT4 RAN CHKB PPIAL4A WNT8B TMPRSS6 FKBP15
UBOX5 HCG9 MTHFR POLDIP3 BAZ2A PSPN GFER OR1G1 TUBB7P SHOX MGAT3 PMCH TRIM3 RPGRIP1 LGSN AKIRIN2-AS1 H2AP CYP2D6 PPARD TAS2R7 FOXN3-AS2 IL17A GPR31 CD44 ARFRP1
NPY4R ADM2 WSCD2 GSN-AS1 TTTY14 CRACDL MYT1 RPE65 CABP5 TACO1 POLR3F PSD4 ALX3 SMG7-AS1 SPTBN4 TLL2 TNP2 PPARA LOC730227 USH2A MYBPC3 MIA2 NEUROD4 RUNX2 NCR1
MYLK3 HES2 TTC38 TAFAZZIN F2RL3 BPNT1 COX10 TAS2R4 TRPC7 FBXO22 PKD2L1 LOC100130741 DMC1 KLHL22 DOK1 TACR2 MAPRE3 CIB2 TBX5 LOC100131298 IFT54 PPP1R3A LINC00837 RPS4X ZNF287
GHSR SGPL1 CD63 ANKRD7 TAS2R9 ZP2 CELA2A ADAM5 WDR62 MAPK4 ADAM3A LMTK2 IFNA2 HCG4B FAM224A SNAPC4 CHRNB4 ITPK1 OGFOD2 CRYBA1 EFR3B ICOSLG PPY ZIC4 APOL5
SPATA31F2P ABCB9 TBL1Y ACHE MICU1 SLC12A7 CNTNAP3B KIR3DL1 PGM5 KSR1 KCNH6 TDRD1 RHOC ACOT11 PRKAA2 PBOV1 ZNF221 EPB41L4A RNF17 CST5 NCLN SMIM2 UCP1 CEP250 KIF25

Gene set: GPR35 knockdown 96h PC3
